Arp-1 Dmso Carfilzomib Cfz GSE143406 1
Homo sapiens, Enrichr library RNAseq Automatic GEO Signatures Human

Study: GSE143406
Set type: genes differentially expressed between conditions of a GEO RNA-seq study

Up-regulated or higher (250):
MED31, FAM229A, TP53BP1, EMP1, PALLD, PELO, TTBK2, CDKN1A, GSR, UBR4, MAP1LC3B, ID1, UPP1, KIF1B, LGALS8, ISCU, ALOX12P2, PHLDA1, TNKS, LURAP1L, SLC9A9, RNF10, CCL3, HSPA1A, ATP10D,
GLRX, ST13, ATP2B4, HBP1, P4HA2, PRXL2C, MICALL2, FTL, PSMA6, ABHD4, OSER1, TPSG1, ADAM9, DENND5A, TUFT1, DYNC1H1, UBE2H, CAMK2G, SAT1, CYP19A1, CDH9, EIF1, RNASEL, PARP4, SRXN1,
TLR6, TPM3, CKAP2L, DST, MMP13, PSMB2, RTN3, SYNRG, CRYBG1, ATG4A, IL10RA, MRNIP, TUBB2A, TFE3, CFAP70, BLVRB, HELB, CTSD, GPRC5A, GABARAPL1, BAG3, TNFSF18, ADAM17, UBC, ZNF235,
PSMB4, HMOX1, NFKBIZ, NQO1, PSMD4, TBCA, DEDD2, RDH11, UFD1, ZFAND2A, GPAT3, VEZT, BRF2, GLA, GADD45A, TFDP2, HSP90AB1, SQSTM1, RAB11FIP1P1, NBPF14, IFIT3, CSDE1, MUC13, CALCOCO2, BABAM1,
ALS2, AKAP13, HERC2P2, OASL, DYNC1I1, DDIT4, PSMA1, AAK1, BICD1, MXD1, FAM241B, SEM1, CTH, LIPH, DNM1, BAZ2A, PCYT1A, RDH10, CDKN2B, PARP14, PRDX1, HSP90AA1, HSPA1B, ANXA7, FOSL1,
JUN, VMP1, MLLT11, OSGIN1, PSMD2, RPS6KC1, LRRFIP2, KIAA1217, GAB2, PSMC4, RTN4, TNFSF13B, DCTN4, RBSN, CFAP119, RP11-325P15.2, IFIT2, SYT11, CCL3L3, SOD1, DOK1, PSMB6, PSMD14, ACOT13, EPDR1,
YWHAG, AC007040.11, TMEM62, DNAJB6, GBP2, NPC1, REXO2, MIDN, VDAC3, AIM2, SCPEP1, ABCB6, PSME4, AQP3, PSMC2, TXNRD1, DAP3, CYB5R1, VCP, KDM3A, IRAG2, PSMD1, MAPRE3, BSDC1, TSC22D2,
PMCH, LPIN1, PSAP, ATF3, BIN1, ABHD2, SHC1, POP1, SESN2, MAFG, DUSP1, CUL7, BSCL2, ZSCAN26, OPTN, SLC7A11, TSC22D3, STON2, PHF1, COXFA4, WDR26, BCAN, PSMB3, DNAJB2, NFKBIA,
PSMD6, AP4B1, B4GALNT1, ANXA1, SPATA13, ZBTB43, PSMD13, ENO2, FAM219A, RRM2, MACO1, PSMD11, ACADVL, CXCL8, TTC1, DNAJB1, SNX9, PSMC1, UBFD1, LGALS9C, SERPINB8, YPEL5, ATP6V0E1, ECPAS, SUPT7L,
TEX14, HTATIP2, CLU, ECM1, CHAC1, NQO2, HSPA8, ZNF329, MACF1, APOL2, HSPA6, MAP3K8, PANX2, ETV5, MAFF, PIR, ARID5B, DCUN1D3, RGS2, NR4A2, SGK1, PLEKHM3, GPATCH2L, PSMB7, GDE1

Down-regulated or lower (250):
ABHD14A, ABHD14B, ACSS1, ACTR3B, ACY1, ADCY3, ADGRA2, AFAP1L2, AFF3, ALDH1B1, ALDH5A1, AMER1, AMPD1, ANKLE1, ANKS6, ARHGAP4, ARL4C, ATIC, ATP2A3, ATP6V0A2, B4GALT2, BACE1, BEND3, BHLHA15, BMP8B,
BRI3BP, C3orf80, C5orf63, CAMK1D, CAMKK2, CBFA2T3, CCDC78, CCDC85B, CCN4, CCND1, CCND2, CD48, CDCA7, CDCA7L, CENPA, CGREF1, CHKA, CHN2, CHST14, CHST2, CHSY1, CIDEB, CISD3, COLGALT2, COQ2,
CXXC5, DDN, DHX33, DIS3L, DISC1, DOCK8, DUSP2, DUSP7, DUT, EEF2K, EGR1, ENDOD1, ENTR1, EPHB1, EPHB2, EPOP, ESRRA, FAM216A, FAM81A, FAM89A, FBXL16, FBXO17, FDXACB1, FERMT1, FJX1,
FKBP5, FLI1, FRY, GALNT18, GJB2, GLDC, GNAL, GNG4, GNG7, GPC1, GPRC5D, GRAMD4, GREB1, GRIK4, H1-0, HADH, HAGHL, HDAC4, HEG1, HES6, HEY1, HK2, HOMER2, HPDL, HSD11B2,
ICAM5, IDH2, IL16, IL2RB, IMPA2, IRF4, ITGB5, JADE2, JAKMIP1, KANK1, KAT14, KCNQ5, KHK, KIAA0930, KLF13, LAMP5, LGI2, LMNB1, LRFN1, LRFN4, LRP5, LRP8, LRRN1, LTBP1, MARCKSL1,
MARS2, MARVELD1, MCC, MCIDAS, MCM6, MCRIP2, MECR, MLEC, MOCOS, MRM1, MRPL12, MRPL17, MYB, MYH10, MYO1D, NAB2, NAV2, NEK6, NLRC3, NOTCH1, NRROS, NT5DC3, NUDT19, OAS2, P2RX5,
P2RX7, PACS2, PALD1, PALM2AKAP2, PAQR4, PARP10, PCDH7, PDCD2L, PEMT, PLD6, PMEPA1, PMVK, PODXL, POLR1G, PPARGC1B, PPP1R16B, PRKX, PRR15, PRR7, PSMB9, PTGER2, PTK2B, PTPN6, PTPN7, PTPRCAP,
PYCARD, PYCR3, RAB11FIP4, RAB36, RAP1GAP2, RARG, RASA3, RASA4, RASA4CP, RASGRP2, RASGRP4, RASL10B, RCSD1, RFLNB, RGS16, RNF144A, RRP1B, RRS1, RTN4RL1, S1PR4, SAMD10, SAPCD2, SDC1, SFMBT2, SH3RF3,
SIGMAR1, SKAP1, SLC17A9, SLC19A1, SLC25A15, SLC25A43, SLC25A53, SLC43A1, SLC46A1, SLFN11, SOX12, SPN, SPRY1, SRD5A3, SSTR3, ST3GAL5, ST6GAL1, STEAP3, STK39, STMN3, STOX1, TARBP1, TFDP1, THRA, TLCD1,
TMC6, TMC8, TMEM250, TMTC4, TNFRSF1B, TOX, TPCN1, TRABD2A, TRERF1, TRIM25, TRIM65, TSEN2, TXNDC5, UBL4A, VAV1, VAV2, VCAN, WDR3, WNT10B, WWC1, WWC3, XXYLT1, XYLT1, ZFYVE28, ZMIZ1
